# AE-41-GB05_0.01uM

Organism: Homo sapiens
Source: Harmonizome dataset NIBR DRUG-seq U2OS MoA Box Gene Expression Profiles
Set type: drug perturbation
Association: gene-drug perturbation associations by differential expression of gene following drug perturbation
Measurement: gene expression by RNA-seq

Dose=0.01uM, Ave5638, Known Tryptase inhibitor targeting TPSB2 (Novartis, 9801235)

Increased expression (13):
- GLS2 (glutaminase 2)
- TRMT112 (tRNA methyltransferase activator subunit 11-2)
- SNRPD2 (small nuclear ribonucleoprotein D2 polypeptide)
- KRT18 (keratin 18)
- CDC20 (cell division cycle 20)
- MYL6 (myosin light chain 6)
- HSPB1 (heat shock protein family B (small) member 1)
- TNNT1 (troponin T1, slow skeletal type)
- NAA10 (N-alpha-acetyltransferase 10, NatA catalytic subunit)
- PRDX1 (peroxiredoxin 1)
- MRPL41 (mitochondrial ribosomal protein L41)
- NDUFS8 (NADH:ubiquinone oxidoreductase core subunit S8)
- GNB1 (G protein subunit beta 1)

Decreased expression (6):
HDAC1 EIF4H PPP1R26 CHMP1B DPH3 CCDC25

Link: https://pubchem.ncbi.nlm.nih.gov/compound/9801235
